Organism: Homo sapiens
Source: Enrichr library LINCS L1000 Chem Pert
Set type: genes differentially expressed after treatment with a drug or compound
Resource: https://clue.io/

Up-regulated or higher (92):
JMJD6, HMGCS1, DKK1, SELENBP1, FGG, FADS1, SLIT2, ME1, ACP3, AHSG, FASTKD5, NEU1, SLC2A1, SRGN, PRUNE2, IGFBP1, DNTTIP2, MYO10, GABARAPL1, PRNP, AKR1C1, SPOCK1, GDF15, LEF1, EGF,
EMC3, CSGALNACT1, CES1, ATP9A, SERINC5, GPNMB, STEAP1, UCHL1, CTSL, IRS2, GEM, HSPA1A, SELENOP, SRPRA, SYT1, BAG3, CREG1, KYNU, ACSL1, HSPA8, PDE4B, SUCO, SORD, SOD1, ABL1,
USP14, MSMB, MLPH, STK17A, COL6A3, APOA2, LAMP2, SLC7A11, NKX3-1, ABHD4, CBR3, TARP, ADGRG2, RDH11, FOSL1, TAX1BP1, ODC1, RUNX3, DDX10, SLC6A14, GARS1, SERPINI1, ARG2, SLC39A6, SQSTM1,
EPHX1, YKT6, GPC3, ATP6V0E1, NAV3, HSPA5, AKR1C2, ARL4A, ATF5, AURKA, HLA-DQA1, PSAT1, EPCAM, PLIN2, FADS2, SLC5A3, PIR

Down-regulated or lower (60):
- ZFPM2 (zinc finger protein, FOG family member 2)
- MCM4 (minichromosome maintenance complex component 4)
- CD24 (CD24 molecule)
- CALD1 (caldesmon 1)
- PRKCD (protein kinase C delta)
- DDX60 (DExD/H-box helicase 60)
- LSM7 (LSM7 homolog, U6 small nuclear RNA and mRNA degradation associated)
- MEIS1 (Meis homeobox 1)
- COG4 (component of oligomeric golgi complex 4)
- PLAC8 (placenta associated 8)
- ANXA3 (annexin A3)
- TUBA1A (tubulin alpha 1a)
- PLBD1 (phospholipase B domain containing 1)
- TRIM14 (tripartite motif containing 14)
- MRPS16 (mitochondrial ribosomal protein S16)
- FHL2 (four and a half LIM domains 2)
- CES2 (carboxylesterase 2)
- NFIB (nuclear factor I B)
- TPM1 (tropomyosin 1)
- KRT7 (keratin 7)
- CRIP2 (cysteine rich protein 2)
- TSPAN4 (tetraspanin 4)
- CPNE3 (copine 3)
- KLHDC2 (kelch domain containing 2)
- EGFR (epidermal growth factor receptor)
- MXRA5 (matrix remodeling associated 5)
- TP53I3 (tumor protein p53 inducible protein 3)
- AREG (amphiregulin)
- POLR2I (RNA polymerase II subunit I)
- DGKZ (diacylglycerol kinase zeta)
- SDC1 (syndecan 1)
- NRIP1 (nuclear receptor interacting protein 1)
- CNN3 (calponin 3)
- ADAM10 (ADAM metallopeptidase domain 10)
- TKTL1 (transketolase like 1)
- LY75 (lymphocyte antigen 75)
- ABLIM1 (actin binding LIM protein 1)
- IMPDH2 (inosine monophosphate dehydrogenase 2)
- PAPSS2 (3'-phosphoadenosine 5'-phosphosulfate synthase 2)
- VCAN (versican)
- ITGA6 (integrin subunit alpha 6)
- TAGLN2 (transgelin 2)
- FCGBP (Fc gamma binding protein)
- EIF5A (eukaryotic translation initiation factor 5A)
- HOPX (HOP homeobox)
- TSPAN12 (tetraspanin 12)
- MBNL2 (muscleblind like splicing regulator 2)
- PPL (periplakin)
- ADGRG6 (adhesion G protein-coupled receptor G6)
- THBS1 (thrombospondin 1)
- HDAC6 (histone deacetylase 6)
- TFPI2 (tissue factor pathway inhibitor 2)
- CAMK2N1 (calcium/calmodulin dependent protein kinase II inhibitor 1)
- EFEMP1 (EGF-like fibulin extracellular matrix protein 1)
- KCTD12 (potassium channel tetramerization domain containing 12)
- LGALS4 (galectin 4)
- PPARG (peroxisome proliferator activated receptor gamma)
- SRI (sorcin)
- SELENOW (selenoprotein W)
- RAB31 (RAB31, member RAS oncogene family)

Gene set: LJP005 BT20 24H-radicicol-3.33
